Silenced gene: RMND5B
Species: Homo sapiens
Database: CM4AI KOLF21J CRISPRi Gene Perturbation Atlas, Harmonizome

Up-regulated genes (250):
VSIG10L2, HLCS, CLDN9, HIC2, RGS3, TMEM100, WSCD1, NANOS3, CILK1, WDR87, IL19, MAMDC4, CFAP184, GNG8, CRB2, RIBC1, PMIS2, UNKL, ADGRE2, MAP3K2, ASCL2, OGFRL1, SLC71A1, CCNC, TRIM17,
FOLR1, LIMD1, CATIP, COXFA4L2, SH2D4A, DCST1, OR2L2, LRRC74B, SMIM32, CSRP3, FBXL8, MMP20, NOX3, PSMD5, OR7D2, OR10K2, SLAMF1, TBC1D15, ATP8B4, CD160, F2, ADGRG7, ENTHD1, FAM209B, CGB7,
RHCG, CCNB3, ADRB3, SPMIP3, STYK1, FERMT2, NPC1L1, RNF207, TFPI, PGA5, PENK, ZNF667, PANO1, LXN, SH2D7, SHCBP1L, POTEE, TMEM63A, PCDHB11, SYCP1, TRIM29, CD96, CEP295NL, ZNF705A, RFC2,
TEKTL1, REELD1, RASAL3, GBA3, TIMELESS, RSPO3, SFT2D2, GSTCD, JRKL, CXCR4, DNAI3, FOXG1, CYP26C1, C1QTNF9B, KIAA1755, CNNM3, TIMM23, NRN1L, PRSS38, OR10A6, ARSB, GPR137, PRKN, MT1A, GCNT3,
PF4V1, DNAAF1, KCTD1, IRX4, PRKAR1B, MAGEC3, APOL6, KCNU1, ANKRD65, OOSP1, GPR37, ASIC4, CBLIF, CTXND1, BCO1, OR14A2, MIXL1, ARL6IP4, ROPN1B, TFRC, CST11, SH2D4B, IFIT1B, TMIE, C9,
MS4A4A, P2RX1, CRB1, DDN, SLC52A1, PRUNE2, SLC12A3, GPRC5A, TBX15, PRB4, OPALIN, FLT1, ERLN, YPEL4, BFSP2, GGT5, NUTM2A, REN, HS1BP3, BLNK, SPACA5, LVRN, LIPF, CATSPERH, SLC22A7,
FCSK, COL8A2, VGLL1, DERPC, ITGBL1, HTD2, EIF4EBP2, COX7B2, ZC3H12D, MYPN, LANCL2, KCNV1, SLC34A2, LEKR1, P2RY2, KRT80, SCGN, TAF9B, MEF2D, GALNT2, STEAP4, TBX3, CELA3B, HTR1B, PNLIPRP1,
H2BC5, C18orf54, MEIKIN, TLR4, IL21R, CSNK2A2IP, ARHGAP11B, TARDBP, ADAM8, MGAT4D, IGFL3, LOC112694756, ZNF665, NAT2, WFDC8, CIMIP2C, ABHD1, FAM180A, SLC35B2, FRK, CD300E, ENPP6, NCOA7, HLA-DQA2, GPN2,
PXT1, FOXC1, SLC4A5, UROC1, P2RY13, PLCZ1, MAGIX, CHI3L2, CABCOCO1, CCN3, HOMER3, TECTB, EDN1, IFT70B, PIK3C2G, DEDD2, TREX2, MLC1, NFAT5, ITGAX, OR8A1, CFAP157, FAM186A, SPDYC, PAX9,
C15orf62, EPHA7, TTLL8, AKR1B15, BUD23, KRT14, EPO, HSPA4L, RSPH4A, PLIN1, TRPM5, ALDOB, CPZ, FOXP3, CLCN5, PDCD1LG2, ABCG5, FETUB, MLLT10, ZNF792, MRPS10, CLEC18B, VPS11, MROH2A, TYR
